BF-03-RM76_0.1uM
Homo sapiens, Harmonizome dataset NIBR DRUG-seq U2OS MoA Box Gene Expression Profiles

Dose=0.1uM, N-[4-[(4-ethylpiperazin-1-yl)methyl]-3-(trifluoromethyl)phenyl]-4-methyl-3-[[methyl(7H-pyrrolo[2,3-d]pyrimidin-4-yl)carbamoyl]amino]benzamide, Angiogenesis Inhibitors;Bcr-Abl Kinase Inhibitors;Inhibitors of Signal Transduction Pathways;Flt3 (FLK2/STK1) Inhibitors;FGFR3 Inhibitors targeting ABL1, BCR, FGFR3, FLT3, ABL2 (Novartis, 16085322)

Link: https://pubchem.ncbi.nlm.nih.gov/compound/16085322
Set type: drug perturbation
Association: gene-drug perturbation associations by differential expression of gene following drug perturbation
Measurement: gene expression by RNA-seq

Increased expression (7):
KRTAP2-3, TIMP1, MT2A, TGM2, UPP1, ZNF593, GLRX

Decreased expression (4):
TMSB4X, CPA4, BMP4, MN1
